Organism: Homo sapiens
Source: Harmonizome dataset LINCS L1000 CMAP CRISPR Knockout Consensus Signatures
Set type: gene perturbation
Association: gene-gene associations by differential expression of gene A following perturbation of gene B
Measurement: gene expression by L1000 assay

Increased expression (250):
CXCL14, NEAT1, ASPN, GNAS, GOLGA8A, TIMP3, LAMB1, AREG, AEBP1, SLC38A1, RGS16, SNAI2, IFI27, COL10A1, ADIRF, CEL, MFAP5, SCGB2A2, SERPINA1, SLC20A1, SERPINF1, MIR22HG, MMP11, CLEC2B, PLS3,
THBS2, FABP4, INHBA, LAMP5, NBPF10, BRD2, CTSK, SGK1, CCNA2, PLAAT3, ENPP1, COMP, KRT14, XIC, HSPA1A, MXRA5, KRT23, LEF1, KRT8, SFRP4, LRRFIP1, FBLN2, MAP7, PLXNA1, ISG15,
CST1, TSPAN13, RGS5, GADD45A, LIPG, LIMS1, MBL2, STK10, AKR1C2, NOTCH2NLA, SPINK1, SOX4, DDX3X, GAS1, CDH11, SWAP70, POLG2, EPCAM, ADGRF5, PEG10, SMC1A, COL16A1, CASP2, PKD1P1, LAMA5,
DSP, AMIGO2, AKR1C1, NUAK1, NOTCH1, FTH1, PERP, CTSD, NPIPA1, CILP, PNN, CCN2, EIF2S3, APOD, RIN2, ATP1B3, RBM34, SLC35D1, IFI6, HTRA1, KANK1, USP7, PLXNC1, HS2ST1, SERPINA5,
GOLGA8H, PROS1, SLC2A6, HSD17B2, NID2, PDGFRL, S100A2, ZNF721, TAGLN, PRKCZ, HOXC6, DHRS2, C3, CP, THBS4, MXRA8, IGFBP5, CPT1A, CHKA, EIF5A, KRAS, APOLD1, AHR, SCGB2A1, FASN,
SERINC5, ANGPTL2, CHN2, MAFB, COL6A2, COL5A1, IGF1R, GRK2, TOB1, DKFZP586I1420, BGN, TCF4, PDPK1, KRT19, SERPINA6, PCOLCE, EIF1AX, IRS1, LGALS4, HIP1R, NPY1R, ECM1, SH3BP4, NT5E, LRRC15,
ADCY1, SKIC2, ABAT, PIEZO2, THBS1, BBX, ASAP2, TIMM17B, ZNF160, MCM2, TXLNA, SGCE, SCD, ZNF83, PLXDC1, KIF5B, CALD1, SLC26A2, TJP2, GCH1, TMT1A, FBXW12, MAPK8IP3, ARHGAP29, KIF1A,
SLIT1, AKR1C3, CAPN1, MKNK2, LUC7L, NINJ2, PLAAT4, SERPINB5, HAUS2, ENY2, ZNF91, MARCKSL1, PDGFRB, ANKRD11, MECOM, MACROH2A1, KRT18, ADH1B, TPP2, POLR2D, DOCK9, CST4, BRD4, LEPROT, G0S2,
SLCO4A1, GARRE1, S100A4, PCDH17, KRT17, SYNGR3, PCK1, TNFRSF10B, OAS3, FAM162A, PLXNB1, COL9A3, C2, NFKBIA, CDKN2A, TPPP3, SEC62, HNRNPL, KRT7, CLCN7, CYP27B1, ELF4, CRY1, SLC31A2, EFNA1,
GOLIM4, DUSP7, CHD4, CLTB, SS18L1, NUTF2, LONP2, ESF1, CCNL2, SLC75A1, DCN, CSAD, QPRT, UCHL3, BANP, EIF5B, TNK2, OLFML2A, PTGIS, NUP210, CAPN15, ID1, IL6, EFHD1, ACKR3

Decreased expression (248):
LTF, EIF1AY, RPS4Y1, KDM5D, NIBAN1, PUF60, FABP7, ACP3, ELANE, TARP, ALOX5AP, CHEK2, MYBPC1, CNOT4, NES, MS4A3, PDZK1IP1, CXCL5, ZDHHC6, ANO10, PRUNE2, MPO, CSGALNACT1, ALDH1A2, CSRP3,
IKBKE, PFKP, CD40, CEP15, HBB, FIS1, TTN, LRIG1, TNIP1, MAL, HBD, TGM2, OLFM4, CSTA, HPGD, RAB38, GPM6B, NLRP2, DDX3Y, NFATC3, S100A12, GCA, LAMP3, RPS6KA2, WNT5A,
C1orf115, TNFSF10, LY6D, BIN1, FAR2, ACTA1, PAK1, LCN2, CITED2, CTSS, SLN, GYPC, MMP12, MB, PDE4B, S100A7, H1-0, RCBTB2, SLC4A4, COQ8A, ACTC1, FGF2, ASNS, S100A9, MMP8,
MIPEP, SLC22A4, CTSG, MRPL19, CD1E, MNDA, TRIP6, CD1B, NQO1, SNCA, ORC5, ARMCX2, PLPP3, TNNC2, GARS1, IL15, HSPA8, CDC42EP4, DES, MXI1, SYNM, SRGN, NIPSNAP1, GIMAP4, AK4,
CHI3L2, GALNT12, KCNMB1, CCL22, PHB2, LDB3, OGFOD3, PARVB, CHI3L1, DRG1, RNASE6, HNMT, CEACAM8, PKIG, IGFBP2, GYG1, MYL2, BPI, FAM171A1, EIF3D, CASC3, TRAF1, PRAME, NEFH, COL1A2,
MCM5, TADA2A, PLP1, DEPTOR, CST7, MYL1, DEFA4, RNASE2, FOXG1, CASP10, FCER2, CCR2, HAUS4, PRKCQ, DIRAS3, HLA-DQA1, TUBB2A, BCL11A, RTCB, PLAGL1, CCNB1IP1, RAB27A, ENPP4, CLIP3, MYH2,
KRT1, TPM2, STAC, ODC1, SCARA3, PEA15, SLC4A1, DLK1, TMOD1, DIXDC1, RANBP1, EXTL2, UQCR10, AKAP7, CYC1, CKM, NDP, SFRP1, HSPB7, ADRA2A, KYNU, MGAM, MYBPC2, KIFAP3, SORBS2,
SLC2A5, MLH1, AHSP, TNFAIP8, MYOZ1, IL33, SELL, SUCLG2, SELENBP1, PPP3CB, RHOT1, MDFIC, AGA, TRIM68, HSPB6, PTPN22, GPM6A, FOCAD, DCAF8, GUCY2C, SKIC8, DLGAP5, LTA4H, TEAD4, NCAPH,
KLK13, TRMT2B, UGP2, CRISP3, CLDN10, XCL1, DHRS3, COL4A3, SALL2, RNF167, HMBS, MYOT, UCHL1, NDFIP1, RARRES1, APEX1, CD1A, SNX11, SPINK5, RLN1, GSTT1, KRT13, FXYD6, SCGB1A1, GATM,
ACOT7, P3H2, GSPT2, PTPRZ1, CD59, RPS5, LAPTM4B, MCM6, DNMT3A, HACD1, TMEM14B, SOAT1, EPAS1, DRC9, NAV3, EIF2D, CD1C, CXCL13, ACTN2, C8orf33, DNTT, GREB1, PBX1

Gene list: SMIM3
small integral membrane protein 3.  (NCBI Entrez Gene Database, 85027)
Link: https://ncbi.nlm.nih.gov/gene/85027
